Organism: Homo sapiens
Source: Harmonizome dataset LINCS L1000 CMAP Chemical Perturbation Consensus Signatures
Set type: small molecule perturbation
Association: gene-small molecule associations by differential expression of gene following small molecule perturbation
Measurement: gene expression by L1000 assay

Increased expression (206):
TSC22D2, TZMP1, NOP10, PTPRN, STK38L, LDB2, NLRP3, P2RX1, ASPN, VPS13A, VPREB1, KAT6B, ATP5ME, LILRA2, FAIM, CEP43, RNF44, YRDC, ISCA1, LIG4, GOLPH3L, NUMB, NDUFB3, JUP, SEC61G,
TNFRSF17, UQCRH, TSFM, BBX, ADAMTSL3, RNF128, PPP2R2A, HIC2, PLN, GATA6, CTSV, ABHD17B, SPIN1, EFNB2, ERP44, KBTBD11, PPP1R12A, SQOR, NDUFA1, ANKRD46, MACROH2A1, UBE2B, MAPK14, FBXL14, LHPP,
ARID4A, SMG1, MTUS2, PTPRD, GPR22, ACADM, FANCI, NAP1L3, ERLIN2, SLC8A2, RPS21, SRSF5, KLHL9, MAPK6, RPS7, ACYP1, SCARF1, CD200, RB1CC1, TAC3, ADGRE3, SVIL, TBCE, ZMYM2, MFHAS1,
ARGLU1, LSM7, UQCR11, RSRC2, SUPT4H1, PADI4, BMP2K, USP32P2, AGTPBP1, CRYGD, NR1D2, PPP1R15A, SMAD5, GPBP1L1, PNRC1, RTF1, PRRC1, MRPS22, TRA2A, WAC, ENTREP2, SLC18A1, PRUNE2, LY6H, SDHD,
AGL, RECQL, AUNIP, MAST2, HK2, SLC12A6, POLQ, SLC38A2, REXO2, ST3GAL6, STRN3, NOL11, SIRPB1, DUSP7, ITFG1, STAP2, IL1B, ZFAND5, ACE2, JCAD, SLC2A3, GAD2, MYT1L, RNF122, ENTPD1,
SCAI, KCNA3, TMEM11, NDUFS1, ZNF423, ERG, ADGRB3, LRIF1, ARPP21, BCAS2, TRIT1, CCL11, IDS, SCGB1D1, GYPC, ENOX1, RPS27A, CUL3, DHRS7B, TMF1, PPP1R10, FABP2, PLPBP, TNFAIP6, COX6A1,
FH, PPP3R1, RPL26, GREM1, RPP14, ATP5PD, RASGRP2, MOAP1, PLSCR4, PAWR, NUP133, CYP27B1, PIN4, ADGRE2, GVINP1, RNF13, SLC25A37, CSGALNACT2, GUCY1B1, WASL, CD28, DET1, GNAQ, PCF11, KCNJ15,
UBXN2B, RBM12B, COX7B, UQCRQ, STIL, RIOX2, ZNF124, TTC1, CMAHP, PDLIM3, VIP, CDYL, DCTN6, MZB1, CFLAR, YARS2, IFFO1, RNGTT, GABRA1, ZNF706, PPP4R3B, MTMR9, ADAMTS5, ELL, USP25,
CACNA2D3, EDEM1, LINC00115, CLINT1, MAP2K4, NFASC

Decreased expression (225):
AKT1, HLA-DRB6, MDK, MAN2B1, FAT1, FUT2, COASY, ARNT2, PTPRF, IKBKB, EFNB3, TCIRG1, WFDC2, SEC24B, AMHR2, RAMP3, ULBP1, HBB, RNASE1, SCAMP3, SEMA4F, HROB, ABCA3, HLA-DMA, PCGF2,
CD151, TNFRSF1B, IQCE, H2AC14, ASAP3, PRKD3, CC2D1A, SCGB1A1, MALL, DMBT1, SLC67A1, ZDHHC4, TLX1, PPP1R26, CIB2, GPR143, H2AC13, GGA2, MET, DLX6, ADCY1, RORC, SGK2, CEP250, VWF,
SPINK5, AZGP1, XPO6, DLG5, ZC2HC1C, GABRE, CHST3, PRSS21, FEZ1, HKDC1, JAG2, BLVRA, RAE1, AP2B1, LINC01565, TPSD1, ECH1, F12, ARHGAP45, ACACA, SNX13, SFMBT1, PRAMEF11, STARD7, CRABP2,
P3H4, CTNS, TYMP, NPBWR2, SRPX, SIPA1, AGMAT, AP2A2, HS3ST1, FN3KRP, PRAME, GABRP, MAP3K6, VOPP1, CRIP1, TSPO, TSSK1B, NECAB3, TRAF3, POLA2, PLA1A, KAZALD1, CLK2, KRT15, NAT10,
SERPINA3, AQP6, PCSK7, PRSS22, MTMR10, CEP131, IFI35, CLUHP3, TP73, ANKEF1, RUNX3, HYI, HLA-DQB2, AATF, TSN, DCPS, MVP, SAV1, NECTIN2, C1QL1, SOX5, GALR1, NPFFR1, ABCB4, PTPRZ1,
IRX5, OMP, ARAF, RHOC, GCNT3, SLC25A20, STXBP1, POLD2, EFNA4, TBC1D22A, FKBP10, FOXI1, C4BPA, CYP2U1, WDR4, KIF5C, CIDEA, ATP6V0A4, HP, DNALI1, APMAP, FGF5, ITIH3, ARPC1B, MAGED2,
ITGB2, NEDD4L, CX3CL1, EGFR, WDR62, TNFRSF9, DTNB, WNT16, JPT2, LCN1, RAMP2, TLE3, IDH3G, CHIA, TBC1D16, SSTR4, GPD2, COLEC12, LIG1, ADGRG6, NAP1L4, DNAJC17, TNR, CD226, DCLRE1A,
RHOG, KRTAP2-4, HERC2P3, EFHC1, CLTA, SMG9, TAS2R13, CXCR3, ANKMY1, KIRREL1, TEX28, H2AP, PIR, C3, SLC38A7, SSRP1, S100A3, COL13A1, AQP5, CCDC170, ARFGAP2, TMEM74B, ACKR1, FRMD4A, TUBA3D,
MAP3K19, ZNF606, RHBG, SNX17, MAPKAPK2, TMC5, HTATIP2, GPAA1, IL1R1, CFH, BAG1, FGD1, MOCOS, TRPV4, PTPRU, GOLM1, ALOX15, CCR6, C4BPB, PAFAH2, NCR2, CIAO3, TPP1, VCX2, DCTPP1

Gene set: BRD-K38035271
